Set: CPC016 NPC 24H-rhc 80267-10.0
Species: Homo sapiens
Database: Enrichr library LINCS L1000 Chem Pert
Set type: genes differentially expressed after treatment with a drug or compound
Resource: https://clue.io/

Up-regulated or higher (40):
AAGAB, ACSM1, APOOL, BAG3, CDH3, CEBPZ, CLCNKB, CTBP2, CTTN, CYP2R1, DNMT1, GINS3, HTR5A, IFT81, IGHMBP2, IL17RC, INF2, JMJD7, KCNMA1, KIF22, KLHL9, MLEC, MPZL1, MVB12B, NFIB,
PACC1, PDE4DIP, PHKA1, PRPF4, SEC63, SFRP1, SYNRG, TBC1D1, TCP11L1, TJAP1, TRPM3, USP15, XK, XRCC4, ZNF329

Down-regulated or lower (33):
ACTL8, AGXT, ARHGAP25, BABAM2, BNC2, CACNA1I, CAPNS1, CAPRIN1, CEP83, CIB2, CLDN14, CLN3, COL10A1, COL11A1, DHRS2, FGA, GPAA1, IKBKE, KCNK1, PPP1R17, SLC35F6, TBC1D31, ZNF395, ZNF783, ZNF787,
ZNF79, ZNF862, ZNHIT2, ZNHIT3, ZNHIT6, ZSCAN12, ZSCAN16, ZYX
